Organism: Homo sapiens
Source: Harmonizome dataset Tahoe Therapeutics Tahoe 100M Perturbation Atlas
Set type: drug perturbation
Association: gene-drug perturbation associations by differential expression of gene following drug perturbation
Measurement: gene expression by RNA-seq

Increased expression (100):
TRIO, RPS6, MT2A, NALF1, EGFR, SDK1, PDE10A, CTNNA1, RBM39, NFAT5, IMMP2L, SPRED2, CAPZA2, EML4, SLIT2, RPS16, PTK2, HNRNPA2B1, SBF2, TOP2A, HSP90B1, MKI67, RPS3, SERPINE1, YBX1,
PHF21A, UACA, RTN4, KCNMA1, UBE2H, ZMYM2, NOP58, PRRC2C, SMYD3, SRRM1, PTGES2, PCCA, MYOF, CXCL8, PRPF40A, ATP13A3, NIPBL, SUCO, FHIP1A, SF3B2, PRKDC, MKLN1, SLC12A2, DNAJC5, DST,
PLOD2, ARHGAP26, RAD51B, PDIA4, TPM3, SON, CTNNB1, GLS2, IGF2, GOLGA4, KPNA4, PPP6R3, LAMA4, CTNND1, SLC2A3, LAMC1, ITGA6, SMG1, THOC2, PTBP3, CDC42SE2, HELZ, NAP1L4, STAT1, RPS6KA3,
BAZ2A, RPS21, EIF2AK3, B2M, SND1, SMAD3, RPL11, STAG2, YWHAQ, APLP2, AFF1, PNISR, IFRD1, RPL38, NKTR, CCNY, PRKCA, PPFIA1, VCL, FAT1, PTMA, H1-0, BCLAF1, COL6A3, ADGRG6

Decreased expression (100):
- KRT17 (keratin 17)
- PDE4D (phosphodiesterase 4D)
- SEMA3C (semaphorin 3C)
- LAMB3 (laminin subunit beta 3)
- FN1 (fibronectin 1)
- BACE2 (beta-secretase 2)
- ERO1A (endoplasmic reticulum oxidoreductase 1 alpha)
- LMO7 (LIM domain 7)
- ITGA2 (integrin subunit alpha 2)
- CD55 (CD55 molecule (Cromer blood group))
- ATP2C2 (ATPase secretory pathway Ca2+ transporting 2)
- S100A9 (S100 calcium binding protein A9)
- MYO1E (myosin IE)
- TMSB10 (thymosin beta 10)
- GAPDH (glyceraldehyde-3-phosphate dehydrogenase)
- GRB10 (growth factor receptor bound protein 10)
- ATOSA (atos homolog A)
- AKAP13 (A-kinase anchoring protein 13)
- GBE1 (1,4-alpha-glucan branching enzyme 1)
- KYNU (kynureninase)
- SMURF1 (SMAD specific E3 ubiquitin protein ligase 1)
- ABHD17C (abhydrolase domain containing 17C, depalmitoylase)
- EZR (ezrin)
- PITPNC1 (phosphatidylinositol transfer protein cytoplasmic 1)
- ANXA2 (annexin A2)
- CEACAM5 (CEA cell adhesion molecule 5)
- TPM4 (tropomyosin 4)
- MUC16 (mucin 16, cell surface associated)
- DSCAM (DS cell adhesion molecule)
- NR3C1 (nuclear receptor subfamily 3 group C member 1)
- TJP1 (tight junction protein 1)
- SAMD4A (sterile alpha motif domain containing 4A)
- MMAB (metabolism of cobalamin associated B)
- MGAT5 (alpha-1,6-mannosylglycoprotein 6-beta-N-acetylglucosaminyltransferase)
- RABGEF1 (RAB guanine nucleotide exchange factor 1)
- SEC31A (SEC31 homolog A, COPII component)
- RAB11FIP1 (RAB11 family interacting protein 1)
- CDK13 (cyclin dependent kinase 13)
- CEMIP (cell migration inducing hyaluronidase 1)
- FLNB (filamin B)
- INPP4B (inositol polyphosphate-4-phosphatase type II B)
- SLC7A2 (solute carrier family 7 member 2)
- BZW1 (basic leucine zipper and W2 domains 1)
- F3 (coagulation factor III, tissue factor)
- SVIL (supervillin)
- CDH13 (cadherin 13)
- POTEF (POTE ankyrin domain family member F)
- CCNI (cyclin I)
- BMAL2 (basic helix-loop-helix ARNT like 2)
- MXD1 (MAX dimerization protein 1)
- FTH1 (ferritin heavy chain 1)
- CEACAM6 (CEA cell adhesion molecule 6)
- HERC4 (HECT and RLD domain containing E3 ubiquitin protein ligase 4)
- RB1CC1 (RB1 inducible coiled-coil 1)
- MAP3K2 (mitogen-activated protein kinase kinase kinase 2)
- RPL35A (ribosomal protein L35a)
- NKD1 (NKD inhibitor of Wnt signaling pathway 1)
- GOLGB1 (golgin B1)
- LAMC2 (laminin subunit gamma 2)
- RND3 (Rho family GTPase 3)
- ST3GAL1 (ST3 beta-galactoside alpha-2,3-sialyltransferase 1)
- NT5C2 (5'-nucleotidase, cytosolic II)
- PABPC1 (poly(A) binding protein cytoplasmic 1)
- ADNP (activity dependent neuroprotector homeobox)
- IGFBP3 (insulin like growth factor binding protein 3)
- TBC1D8 (TBC1 domain family member 8)
- TM4SF1 (transmembrane 4 L six family member 1)
- SLC5A3 (solute carrier family 5 member 3)
- FTL (ferritin light chain)
- ACTG1 (actin gamma 1)
- GPRC5A (G protein-coupled receptor class C group 5 member A)
- PAG1 (phosphoprotein membrane anchor with glycosphingolipid microdomains 1)
- PDLIM5 (PDZ and LIM domain 5)
- MAPK6 (mitogen-activated protein kinase 6)
- LOC112694756 (uncharaterized LOC112694756)
- P4HA1 (prolyl 4-hydroxylase subunit alpha 1)
- RAB10 (RAB10, member RAS oncogene family)
- PTPN12 (protein tyrosine phosphatase non-receptor type 12)
- DIDO1 (death inducer-obliterator 1)
- ZMYND8 (zinc finger MYND-type containing 8)
- TPR (translocated promoter region, nuclear basket protein)
- LIMCH1 (LIM and calponin homology domains 1)
- BTG1 (BTG anti-proliferation factor 1)
- TSC22D2 (TSC22 domain family member 2)
- S100A10 (S100 calcium binding protein A10)
- RPL37 (ribosomal protein L37)
- RPL19 (ribosomal protein L19)
- NPTN (neuroplastin)
- ABCA1 (ATP binding cassette subfamily A member 1)
- QKI (QKI, KH domain containing RNA binding)
- UBE2E1 (ubiquitin conjugating enzyme E2 E1)
- THBS1 (thrombospondin 1)
- PDIA3 (protein disulfide isomerase family A member 3)
- HSPA5 (heat shock protein family A (Hsp70) member 5)
- MDM2 (MDM2 proto-oncogene)
- ASH1L (ASH1 like histone lysine methyltransferase)
- JMJD1C (jumonji domain containing 1C)
- ERBIN (erbb2 interacting protein)
- ZSWIM6 (zinc finger SWIM-type containing 6)
- GPCPD1 (glycerophosphocholine phosphodiesterase 1)

Gene set: Bicalutamide_NCI-H2122
Bicalutamide perturbation in NCI-H2122 cell line (Tahoe Therapeutics)
